# BRD-K29415052_NVP-BGT226_PC3_24_h_0.04_um

Organism: Homo sapiens
Source: Harmonizome dataset LINCS L1000 CMAP Signatures of Differentially Expressed Genes for Small Molecules
Set type: small molecule perturbation
Association: gene-small molecule associations by differential expression of gene following small molecule perturbation
Measurement: gene expression by L1000 assay

Increased expression (66):
1060P11.3, AMOTL2, ATP9A, BHLHE41, C1RL, CCN2, CDH11, CDK19, CEACAM6, CTSB, DIPK1A, DNAJC6, DOCK9, DUOX2, FUCA1, GADD45B, GRN, GRWD1, GSN, HACD1, HLA-E, IGF2BP2, IL6ST, IRS2, ITGA3,
ITGA6, JAG1, KLF5, LAMA3, LAMC2, LCN2, LGALS3BP, MAFF, MAOA, MEIS1, MMP7, MYO1D, NBEA, NCF2, NDFIP1, NET1, OLFM4, OPTN, PIK3IP1, PLCB4, PRSS23, RELB, RHOBTB3, SAT1, SCG2,
SELENOP, SEMA3C, SQSTM1, STX1A, STXBP1, TGM2, TIMP3, TM4SF1, TNFSF10, TNS3, TSC22D1, TSKU, TWIST1, VIM, WNT5A, XIST

Decreased expression (52):
ACAT1 ADIRF AP1S2 BBOX1 BNIP3 BTG3 CD44 CDC42 CDK1 CSRP2 CX3CR1 CYB5A DDX3Y DTL ECI2 EIF5A EMP2 ENO1 FEN1 GGCT GINS2 GREB1 HILPDA HLA-DQB1 HSPE1
IDH2 LMNB1 MCM3 MYCBP NRN1 PBK PCLAF PGK1 PHGDH PLOD2 POLE2 PPIC PPP1R3C RAD51C RBX1 RFC2 RGS2 RPL39L RRM2 S100A7 SKP2 TFDP1 TMPO TMSB15A TSPYL5
TYMS VDAC1
